Set: GSE208435_0_v_1_dnmt3a_mouse
Species: Mus musculus (genes given as human orthologs)
Database: Harmonizome dataset RummaGEO Gene Perturbation Signatures
Description: 1 mxcre+v dnmt3a+/+ bm cells cell line primary mouse wt il3 scf supplemented culture week vs dnmt3a ko 1 mxcre+v / bm cells cell line primary mouse knockdown il3 scf supplemented culture week (RummaGEO, )
Study: GSE208435
Link: https://rummageo.com/term-search?q=GSE208435
Set type: gene perturbation
Association: gene-gene perturbation associations by differential expression of genes across RNA-seq samples from NCBI GEO
Measurement: gene expression by RNA-seq

Increased expression (687):
MLPH, ADAMTSL1, EXT2, PRKAB1, LRP12, TASOR, CES5A, ARHGAP23, C11orf87, TMEM102, CYTH3, IL9R, GALNT10, NUDCD3, B9D1, B3GALNT2, TM9SF3, SETD7, CCIN, KCNS1, FRZB, TMCC2, KCNK5, H1-0, BTK,
SUCO, ADGRE5, P3H3, DTX4, NT5C3A, BMS1, IL33R, FAM20A, APMAP, MTAP, SPATA13, AFG2A, NUCB1, SLC25A23, CRISP2, MAP3K7, PATZ1, TPH1, EXT1, GALM, SINHCAF, ABHD2, DCUN1D2, FAM111A, IL13,
LRRC1, CSGALNACT1, HSPA4L, FAM133B, KLF6, SLC45A3, FCER1A, TIMP3, OAF, MANSC1, RGS18, GPR176, UCK1, PPP1R10, LRFN4, IDS, DNAJA4, PHKA1, MYB, NYNRIN, MOSPD2, CYP11A1, PRSS36, LY6E, GRK1,
ARFGEF3, GRM6, CARNS1, SPECC1, IKZF4, CEP170B, NXPE3, TOP6BL, STXBP5, TAF2, IRAG1, DAPP1, FOSB, OPTN, KLF2, MSI2, B3GALNT1, TDRD3, EEF2K, EGR4, CCDC177, P2RX7, SH3RF2, TEX2, STT3B,
PIGZ, STAT4, EPHA5, PRRC2B, EPHA2, ATP8B2, FKBP9, PEAR1, SLC7A8, SAMD13, ALDH18A1, TNFSF8, EPCAM, NAPRT, NKAPD1, MPP2, SERINC3, ST3GAL2, ICOS, ARHGEF25, MXRA8, NEK9, MESD, TTC28, SLC2A3,
PGR, PCBP4, PITRM1, NMB, DELE1, TMEM88, IKZF2, SHROOM4, OAT, GPX3, CRIP2, RTL6, EPDR1, DNAAF5, MNS1, GALNT6, CACNB4, TGFBR1, RYK, TLCD2, GRIN2D, PKD1, GNPTAB, PNMA1, AUTS2,
SNAPC3, SLC9D1, SH3D19, TJP1, PDCD1, VEGFA, PAFAH2, GPR179, NDST2, KLC3, SATB1, NGFR, PCBD1, ADAMTSL3, PAPSS2, PTPN7, CNTNAP2, ENTPD1, TESPA1, MBTPS1, TMEM273, ENC1, MAP3K8, TRPC6, EPG5,
PRICKLE1, TIAM2, RAPGEF2, CHAD, CEP126, GCLC, TMEM158, PECAM1, PARP16, SEC14L1, STXBP6, SETBP1, GATA2, POLI, PLAU, LGALS9, CD55, RB1, SPARC, ENTREP3, BMP2K, CITED2, PAIP2B, CXXC5, SLC20A1,
GPR34, SCIN, ITCH, VILL, ADAMTS6, RFX7, LCA5L, CADM3, TGM1, NSD1, TNFRSF10B, SLTM, PLEKHA3, ANGPT1, HBEGF, NEB, GRHL1, LIF, GLI4, PSD3, PRDX4, CALHM2, FGD1, RSPH9, TAOK3,
NIBAN1, PIK3CG, ABHD17B, ACKR1, NHERF1, CPB1, GIMAP8, TOR1AIP2, PRNP, SMAD5, CTTN, ARMCX2, CACNG8, INPP5K, USP38, SAMD14, DOCK11, A4GALT, IRS2, MAT2A, SEPTIN9, NLRP6, ZNF521, FRMPD1, ZBTB4,
PALM2AKAP2, KIFBP, HRH4, HILPDA, PLEKHA7, DYRK3, PIP5K1B, PKP1, ESCO2, GMNN, TTC21B, TMEFF2, CAVIN1, PYURF, ZKSCAN7, ARHGEF10L, ITGA4, CYP19A1, UNC13B, KLHL22, PPP1R3G, PDE5A, FLYWCH2, PTGR3, SERPINE1,
TNFSF10, CSRNP1, PIM2, SLIT2, SYDE2, CISH, FRMD4A, PLPP5, ETNK1, SYTL5, ECM1, IQCE, PC, ZNF22, SQSTM1, RFK, HEATR5A, COX6B2, CCDC9B, MGA, WDR6, CCN1, CST7, ANKRD50, TANC2,
EPS8L2, IL2RA, EDA2R, F2R, TSHZ3, CEP290, PIM3, DST, SUOX, ITPR2, CA12, ARL5A, C1orf216, GFOD2, LRRC4, NPR2, TRAF1, N4BP2, MYO6, PLAAT3, ZFTA, PGRMC1, SPRY1, SS18, PPP2R3A,
SYNGR1, MAML3, CHD3, NALF1, OSBPL5, DNAH12, IL1RAPL1, BFSP2, STAM, ADGRG7, ADCK5, SELENOI, EIF3E, REXO5, GPRIN3, PKP3, TRIM35, PRP4K, CRACD, PPARGC1A, EGR3, MINDY2, FAH, SIL1, PABIR1,
CHAF1B, OSM, ARFGAP3, REPS1, TMEM201, DLC1, CBFA2T3, PLCG1, NFKB1, PLOD2, GLUL, SOCS2, PSTPIP2, SDS, RAB2B, PHLDA1, ST6GALNAC5, FAM110B, SLC38A2, POFUT4, EXOC2, UAP1, TUBA8, DSPP, GYG1,
TENT5A, ARHGAP35, ZNF219, CD276, GIMAP4, SOX12, HS6ST1, FOS, BCL2, HOMER2, RNF19B, STAP1, SRGN, CD34, RPS6KA5, KIT, PLSCR4, ZNF664, SYNGAP1, SLC1A3, LRIG1, RHOH, PKIB, ESPN, EFHC2,
ZNF800, CAMK2N1, ZC3H7B, KYAT3, PHLDB3, AP1S3, ZDHHC8, HP1BP3, PINK1, ABLIM1, PPAN, DIAPH3, CARF, IER2, DNAJB1, CKAP2L, TP53BP2, MGAT4B, TTC13, HSPA13, ERG, AGPAT3, CASTOR1, NLRC3, CA5B,
NHSL1, GZMB, RAB19, PDE4D, HECTD1, CPT1C, EMID1, CCDC40, NEK7, ALDH4A1, GGACT, ARHGEF12, MYC, CCDC80, GM2A, PKIA, IFT74, CBARP, INKA2, RAB38, SNAP47, CACNG3, SEMA4C, DUSP5, RCN3,
IQSEC3, IL10RA, SOX13, CCL2, TPGS2, ZNF25, SEC22C, COBL, FOXD2, CCHCR1, GPR183, ADGRL1, KIAA2012, KRT18, ZMYM2, FLI1, MCTP1, SLC35D1, AGPS, RBBP8, LRP5, MLEC, NRM, TAF9B, MAD2L2,
LZTS2, ITPRIPL1, TMEM44, IGSF5, FNBP1, FOXC1, RAB26, TINAGL1, GCK, TGFA, CCDC8, DDOST, C6orf132, BCOR, CHPF2, FBXO17, MAP7, RBM15B, FANCB, HK1, GNA14, PIM1, TMTC2, RADX, VASH1,
MAB21L1, PDE3B, FBXO27, ITGAE, PDZK1IP1, IMPDH1, EEF1A1, MSH2, THAP12, ATR, GRAP2, KLK8, CAPN5, INSYN1, VSTM2B, PHTF1, PRELID2, ALOX5, MUC13, PPM1J, AGO2, PRPS2, MEIS1, NEDD4, LDB1,
HDX, RUNX1T1, CLNK, CRTC3, SLC8A1, IMMT, CORO2A, TOP1, FHL2, XBP1, RASGRP1, KIAA1671, MOSMO, DPP4, NCK2, AS3MT, RPN2, RAB37, NEDD4L, NPHS2, SAPCD1, PHF19, CTF1, GCH1, BSN,
PRKAR2B, DUSP4, GPR174, ARHGAP18, IL4R, TMED8, ASB1, MSANTD7, PCYT1A, EDEM3, GNG12, C1QTNF1, GALNT18, IVNS1ABP, TOB2, GRIN2C, BTNL9, ESR1, GOLM2, RAB27B, TASP1, ADI1, SORBS3, SAE1, GDF15,
SLC18A2, PSIP1, USP22, MOB3C, S1PR3, ITIH5, TADA3, RBBP6, AHCY, TSPAN13, TAL1, ULBP1, RUNX1, NAMPT, JUP, FLNB, SHE, CNOT6L, MYADML2, MLLT3, TSPAN8, PIK3IP1, RORA, CNTLN, CHST2,
GLO1, RNF180, ANKRD33B, VEGFC, APPL1, SPAG9, NFATC1, TAFA3, INPP4B, BMP7, DYNLL2, KBTBD11, DUSP2, PTGER3, CSF2, C2CD2L, MEIOSIN, ADORA3, GIMAP1, RBP1, RPRM, CPA3, PRKCA, B4GALT2, PLA2R1,
SLC30A9, SIRT3, ENAH, RUNX3, ENPP4, NR4A1, KAZN, PURB, CDKN1A, HMCES, KRABD3, LCP2, BLTP3B, MS4A2, CUX1, DNAH8, HS6ST2, PTGER4, NF2, FURIN, NFIB, PSMA1, EGR1, COG5, BRWD1,
GPR63, CDK6, MAOB, PIK3CD, FUT8, CRLF3, JCAD, ITGB3, ABCB1, ZFP91, MBNL1, MAMDC2, GEMIN8, TBC1D9B, EFNB2, DICER1, HEG1, SOCS5, PJA2, MINPP1, HIF1A, KANK2, PRRT1, POMT1, EMX2,
SYTL2, GATA3, PDE1C, PXDC1, SLC37A3, PPP1R9B, NCKAP1, SCN1B, TRIM47, ENPP5, SLC30A2, AREG

Decreased expression (683):
MPP1, C5orf63, PLEKHM3, SQOR, ASB4, NAAA, FN1, GALNT9, MERTK, MARCHF3, SCIMP, ATP6V0A1, IL1B, GALC, DNAH6, RAB24, ADSS1, FABP5, EHF, EVI2A, CEACAM19, SCARF1, DHX58, ABCA1, GRN,
NAA20, ITPK1, AFP, CCL17, TNFRSF11A, APBA1, TOM1, UCP2, AJUBA, CSF1R, LIFR, PPIC, NINJ1, CLEC1A, PID1, PSMB10, DRAM2, APPL2, NUAK2, SLC11A1, MAP4K1, KSR2, ERO1B, P2RX5, CYTH4,
CD84, ARHGAP39, PDE8A, ZNF703, CD300A, PGD, DNAJC15, SH3BP2, KIAA0930, RAP2C, SOAT1, RAB11FIP1, MAFB, QKI, PRKCD, HFE, EVC2, LRRC25, NECTIN4, FNIP2, RAB29, QPCT, PAK1IP1, FTH1, PPFIBP2,
COA5, SLC30A1, DHRS3, BCL6, NMNAT2, TBC1D9, C1QC, SLC29A3, TMEM106A, LASP1, ITSN1, HNMT, ARHGAP26, B2M, SSMEM1, CD74, BST1, TGFBI, SKAP2, TLR8, C9orf72, DR1, IL10RB, STXBP3, PTGER2,
TWF2, GPCPD1, RAB7B, IFNLR1, SLC40A1, H3-3A, RAB8A, SNX12, DDHD1, PLEKHB2, SLC44A1, TLR7, IRF5, CAPG, PLEKHG1, COMMD10, ARAP2, MS4A7, BCL2L11, ADAM15, PTPRS, SGPP1, MARCKS, IFNGR1, SCPEP1,
MYO18B, COTL1, SVIL, IRGC, ACVRL1, LAMP1, LACC1, SPG21, LY9, SLC38A7, ACOT9, PLXNC1, PIK3R5, HVCN1, PLIN2, PRCP, GPR65, PRUNE2, CTSB, TICAM2, RAP2B, CMKLR1, RHBDF2, OPN3, TPRA1,
TP53INP2, TSPAN5, SH3TC1, INPP5F, RIN2, CAPZA2, OLFM1, DCSTAMP, PIK3C2A, CD302, SLC15A3, SPIB, RRAS, GNAQ, TLR4, SLAMF8, RAB11FIP5, CTSS, BATF2, PIK3AP1, TLR3, HR, MAGED1, NECTIN1, NIM1K,
PHOSPHO1, EPSTI1, ASB8, FBLIM1, CYP4V2, TMEM165, ZNF385A, TLR9, IFIT2, NLN, MMP14, TGIF2, AOAH, TIMP2, R3HDM4, NPC1, NEFH, LMO2, MCAM, AGL, GFRA1, P2RY13, TNFAIP2, NRG1, PEDS1,
ACP2, ATF3, SPI1, HMOX1, CD80, MEFV, ALDH1B1, ATP2B1, CKB, BAMBI, FGR, DGKH, SIDT2, EHD4, IRF8, KBTBD7, MMP19, AP5S1, MSRB1, HLX, EFHD2, SYS1, SLC27A4, MYRF, PICALM,
AK8, LIPA, TRAFD1, BNIP3L, MSANTD3, INSL6, APOC2, HLA-DQA1, SLAMF7, CREG2, MRPL52, CLEC4D, SLC16A13, FAM234B, VAMP4, CD44, CTTNBP2NL, SPPL2A, SDCBP, LMF1, TSPAN14, VAV2, LRRC42, C6orf62, INF2,
PTAFR, ANXA4, ANXA2, RNASE12, VIPR1, TRIM25, GAS2L1, GPR18, PRKD3, SOCS6, CORO1C, CLCN7, CSTB, PLEKHM1, SLC26A6, ZDHHC9, ACTA2, SGPL1, ADGRF3, GBX2, LTBR, MRC1, ITGAM, CIITA, GPR160,
ATP6V0C, FOXRED2, MMP12, TSPO2, DHRS9, PTPN1, EVL, CCR2, NEURL2, RAB14, AP2A2, IFI27L2, IER5L, CD52, SNX18, TMEM37, HGSNAT, MYO1E, HCK, RNF150, NLRC5, RFTN1, IL21R, IL13RA1, THRA,
RP2, SEPHS2, CXCR4, LRRK2, RNH1, POU2F2, ARHGAP9, CD14, PF4, APOBEC1, TMEM86A, CALM1, ARHGAP10, SNX10, ARHGAP24, FBXL5, SNX3, RASSF4, XYLT2, AP2M1, EHBP1L1, C1QB, CYBB, RFLNB, GPR35,
THEMIS2, P2RY12, APBB1IP, SNX2, SLC26A2, CA2, MFSD12, GRB14, TTC39C, PIANP, CRYL1, MCOLN2, KLF4, PSTPIP1, CPT1A, RUFY4, MYOF, FCRL2, TMEM184B, NFAM1, CCND1, NCOA1, S100A4, KCNK6, ABCD1,
ADAP2, NECAP2, CPQ, TMEM65, ASAH1, TFEB, F10, C1QA, WDFY2, OPHN1, FAM89B, KCTD6, SLC49A3, RBM47, CACNA1D, LPL, PDE4B, DAGLB, LACTB, ABCG1, CTSL, CTSZ, DEPDC7, ADAM9, SAMHD1,
CD68, BLNK, ESD, SLC35F6, RAPH1, C19orf38, STX11, PLTP, CD83, MAP6, RAB3IL1, HPSE, MSR1, CLTA, SLC27A3, MAF, SHTN1, MGRN1, GPR132, SNX9, EPHX1, EPS8, GSDMD, UNC93B1, MCUB,
LITAF, AGPAT4, SDHA, TSKU, CRYZ, AP1S2, PELI2, FEZ2, LRP1, SNX24, GALR3, STK4, GBGT1, MICU1, SASH1, CIDEC, GRB10, TWF1, APP, ASAP2, TMC7, ATOX1, PISD, PTX3, PLD4,
PLEKHO1, FLT1, ATP6V1A, CYBA, ST6GAL1, MGST1, NCF2, DPEP2, EXOC3L4, ABCC5, PI16, CLN8, SPEG, VPS26C, APLP2, PRR5L, CRACR2B, FGD6, NUDT9, MYO1F, PDE8B, SDC1, DIPK1A, HOXA4, CEBPB,
ITGA1, PPP1R21, KLC4, MOB3B, F11R, KCTD12, TMEM176A, KCNK13, PEPD, GSAP, NLRC4, BLVRA, RTP4, TFE3, CNDP2, DBNL, CD1D, UAP1L1, STAT6, TIFA, GDA, DCLK3, GPR85, SMIM13, MTHFR,
FKBP1B, PGAP2, TNIP3, SRGAP2, CTSA, CORO1B, RNF149, KLF10, TSPAN3, UBL3, CAMK2D, KYNU, FZD1, MARCHF1, TREM2, SELENOP, UBLCP1, TIFAB, IDH1, TPD52, PON2, ASAP1, BRIP1, STING1, SLC43A2,
IRF2, RAB7A, SLAMF9, ALDOA, SNX8, RASA4, PLAUR, FAM20C, TBKBP1, DLST, BORCS6, ZNF516, SDC4, SLC16A10, TNFRSF1A, PTPRJ, DOK2, MAP3K1, WDR41, KIF5C, TEP1, IL1RN, ECHS1, BCAT2, DAB2,
GPR15LG, F7, SLC26A1, MPZL3, NRP2, WNT6, SIRPA, ABCA13, KMO, TPCN2, GDPD3, TNNI2, MAN1C1, HOMER1, LGALS3, AMDHD2, IGF2R, MGST3, ARHGAP31, RBMS1, IL6R, GPX1, DGKK, NLRP1, MEF2C,
STOM, SPSB4, CYFIP1, B4GALT5, LRATD1, CD28, SLC31A2, GPNMB, OTX1, PRKCH, MAEA, NDUFS4, DUSP3, IPO13, CXCL16, SDHB, AP1B1, GNPDA1, PLET1, COL4A5, COLGALT1, VSIR, PHLPP1, LPAR3, PKLR,
PI4K2A, SLC12A9, ST18, DNMT3A, GAB1, ACTR3, ITGB5, PLXND1, STAC2, SYNPO, CAV2, TNFRSF1B, REXO2, NFE2L2, KLF1, IL1R1, EEIG2, BATF3, ACTN1, PNP, WDR1, ATP6V1B2, DSE, ATP1A3, NECTIN2,
PARM1, ALAS1, HAUS8, CDC42EP2, LGMN, SLC37A2, SCAMP5, TCIRG1, PRXL2C, KCNG2, TMEM176B, SGMS2, CASK, BAIAP2, ITGB2, PTPRO, LDHB, ISG15, CDK20, ANKRD34C, RASSF3, P2RY6, KCNN3, MATK, PMP22,
CEPT1, DNAJC12, LSP1, CGNL1, CMTM3, GGT5, OXCT1, RALB, HLA-DMB, IFNGR2, ITGAX, NCEH1, SLC35F5, SDC2, WSB2, CREB5, PSAP, TOPAZ1, PIWIL2, CYSLTR1, SFXN5, SDC3, OLFML2B, HYCC1, CD300LG,
PTGIR, ARRDC4, LRRC8D, HLA-DMA, BLVRB, THAP11, CD180, SLC45A4, FRRS1, PIP4P1, SBF2, RIC1, FTL, ZNF608, DAGLA, RALGDS, SCARB2, PALD1, CLEC7A, RNPEP, MVD, PLXNA1, TRH, LPCAT1, ALCAM,
PROX1, MXD1, PAQR9, NF1, ENG, MS4A8, CSF3R, SULF2
